Gene set: CB-13-WC72_0.1uM
Species: Homo sapiens
Database: Harmonizome dataset NIBR DRUG-seq U2OS MoA Box Gene Expression Profiles
Description: Dose=0.1uM (Novartis)
Set type: drug perturbation
Association: gene-drug perturbation associations by differential expression of gene following drug perturbation
Measurement: gene expression by RNA-seq

Increased expression (9):
IFI27L2, PPDPF, FBXW5, GNA12, INF2, EIF4E2, SF3B6, METTL22, TNRC18

Decreased expression (2):
STAMBP FAF2
